Organism: Homo sapiens
Source: Harmonizome dataset LINCS L1000 CMAP Signatures of Differentially Expressed Genes for Small Molecules
Set type: small molecule perturbation
Association: gene-small molecule associations by differential expression of gene following small molecule perturbation
Measurement: gene expression by L1000 assay

Increased expression (53):
1060P11.3 ABCA1 ABCC3 ADAM10 AHNAK2 APOLD1 ARHGEF3 ATP9A BCL6 C1RL CBLB CCNG2 CD9 CFI DDR1 ENPP1 ETFB F2R FAM114A1 FKBP1B FN1 FUCA1 FYCO1 GAA GBP2
GJA1 GPX1 HERC6 IFI6 KLHL24 LDLR LPAR1 MAGED2 MMP1 MSRB2 NPIPB3 PDGFC PLAAT4 PNRC1 POLD4 PRDX2 RALGDS SAT1 SH3BGRL SLC7A11 SULF1 TGIF1 TM4SF1 TNFSF10 TSC22D3
ZBTB10 ZNF217 ZNF264

Decreased expression (23):
AQP3 BNIP3 BOP1 CASP10 CTPS1 DBF4 ELANE ELF5 FEN1 H2BC12L HAT1 HSPH1 KRT5 LTF MYBL1 PCNA PCSK1 RFC3 RRS1 S100A8 SMC2 TMPO USP7

Set: BRD-K42918627_GSK-2126458_MDAMB231_24_h_0.04_um
